# 6hr moxisylyte

Organism: Rattus norvegicus
Source: Enrichr library TG GATES 2020
Set type: genes differentially expressed in rat or human cells and tissues after a compound
Resource: https://toxico.nibiohn.go.jp/english/

Genes (260):
Grem2, Atxn7l1, Sall1, Rsad2, Fastkd2, Bmf, Cfap20, Svil, Trim24, Itpr1, Dtnb, Ca2, Myo1b, Klf15, Klf12, Nim1k, Col11a1, Atad3a, Ankh, Vps37b, Tent4a, Clec14a, Kcnh8, Zfp385b, Hspb8,
Tardbp, Dbp, LOC100910424, ZFP750, Arsb, Rbm15, Rnf144b, Timm9, Raph1, Slc25a15, Ctdspl, Aimp1, Rsrp1, Creld2, Azin2, Slc16a12, Apex1, Eepd1, Rell1, Stx5, Chordc1, Ndufaf4, Wsb1, Pdhb, Lysmd2,
Nolc1, Fabp5, LOC102554026, Ccng1, Timm8a1, Hsph1, Prep, Arhgef26, Pik3r1, Osgin1, Ppargc1b, RT1-Ba, Plpp2, LOC134484068, Srsf4, LOC290071, Pfkfb1, Ppara, Amacr, Steep1, Cdc42ep4, Ppil3, Net1, Dio1, Xiap,
Gpr146, Jmjd1c, Dcaf13, Insig2, Ldaf1, Tk1, Rrp12, Esrrg, Mfsd2a, Yars2, Mtss1, Rgs19, Phldb2, Tmem38b, Utp6, Clcn3, Hyou1, Plekhb1, Fbxo5, Ier3, Npas2, Got1, Coq5, Luc7l1, Nrip1,
Fkbp5, Scd, Zfp36l1, LOC102547700, Id4, Syncrip, Spring1, Tdo2, Csnk1d, Lmnb1, Rprm, Fam111a, Tat, AMD2, Clk1, Ext1, Ndc1, Usp2, Rtp3, Cpt2, Crem, Inhba, Ube2g2, Tbc1d8, Klf10,
Cyp7a1, Rhobtb1, Mgat2, Wdr43, Nabp1, Klf2, Coq8a, Rapgef5, Ccdc77, Bcl2l11, Eef1akmt2, Pak1ip1, Coq10b, Chmp4c, Antxr2, Nr1i2, Ivns1abp, Slc19a2, Dph5, Anxa3, Il6r, Bcl6b, Nup205, Stard13, Tsr1,
Palmd, Cldn25, Slc25a33, Spsb4, Alg12, Rbpj, Atp1b1, Sgk1, Mknk2, Gpt2, Hmgcr, Ptrh2, Slc6a6, Exosc5, Elovl6, Klf13, Pptc7, Chd1l, Litaf, Sema6a, Bmal1, Por, Ptpn21, Mphosph10, H1f0,
Pacsin2, Nr3c1, Foxo1, Slc25a32, Hmgcs1, Mrpl49, Gas6, Tacc2, Eif1a, Umps, Cdc37l1, B3gnt2, Procr, Helz2, Zfp354a, Edem1, Xpo1, Ethe1, Tsku, Amigo3, LOC100912093, Rarres1, Atf4, Cyp26a1, Gskip,
Hhex, Odc1, Hycc2, TRIM34B, Wasl, Tfrc, Junb, Chka, Prlr, Rnf125, Cxcl12, Mbnl2, Vgll4, Herpud1, Hs2st1, C5l1, Gpcpd1, Eif2ak3, Pcdh17, Hyls1, Ell2, Dnajb9, Nr1d1, Tsc22d3, L3hypdh,
Dipk2a, Jade1, Morc4, Ddx21, Arl8b, Acaca, Rangap1, Azin1, Insig1, Fpgt, Lpin1, Cops9, Nr1h4, Gclc, Sh2d4a, Baiap2, Dusp1, Ankrd33b, Cited2, Utp25, Pno1, N4bp2l1, Tef, Thrsp, Polg2,
Gcnt2, Asl, Kank1, Eef1e1, Shld2, Lrp3, B4galnt1, Baiap2l1, Retreg1, Crym
